Gene list: CPC008 VCAP 6H-vu0418947-2-10.0
Species: Homo sapiens
Database: Enrichr library LINCS L1000 Chem Pert
Set type: genes differentially expressed after treatment with a drug or compound
Resource: https://clue.io/

Up-regulated or higher (149):
PTGDR, GNRHR, ABCA1, TBXA2R, NOC2L, CAMTA1, BZW1, ERLIN1, APOA1, CTF1, CD81, CACNG5, PLXNA1, CDC14A, HEMK1, APOE, CDC25B, DCAF10, PLCE1, GRIK1, ADCY2, PPP1R17, ARHGAP33, LARP4, EPM2A,
RAP1GAP, DFFB, APMAP, RPAP1, PDGFRA, IDH3A, LDAH, CDC14B, SORBS3, EPS8L2, ASRGL1, ZC3H7B, AASS, ABCD3, NKAPD1, GADD45B, CBLL1, ERAL1, PPP1R14B, CD55, ADH5, SPPL2B, BCKDK, SLC30A10, DNAH9,
GPR107, C5, ATG9A, PTN, SLC3A2, KIF2C, GNL2, EDDM3B, AKT1, ABCC6, CPD, PTPRO, SPAG7, SKIC2, METTL4, FBXO9, HBB, ESYT1, LSM14A, DNAJC6, NPHP4, GRN, B9D2, JPT2, NPEPL1,
PAX4, FAM13B, COL8A2, GHR, CD40, SLC2A6, ZZEF1, IFT122, SLC22A1, CREB3L1, SSTR3, DCAF11, AOX1, FBXL12, ALDH18A1, ENPP1, SLC27A3, AURKA, MEST, TMEM230, ABHD2, FAIM, ETAA1, KIR2DS5, EP300,
SMYD3, CDKN2D, DYNC2LI1, TANK, EPOR, MAIP1, C2CD5, RRP8, HOMER2, P2RY14, ATP8A1, NALF2, HNRNPA3, TCP11L1, APC2, PKP3, SYK, CPA4, TLCD3A, DNAH6, RBM15B, PLXDC1, RREB1, CXCL5, RFX1,
RPA1, CDHR1, SEC63, PHKA1, STXBP2, CD300A, HLA-DRA, KCND3, ALDOB, ASCL3, CLN3, JUN, BCL10, ITPR1, MNAT1, TRIM13, STX1A, GRID2, CCL25, H2BC8, BRAP, XBP1, ABCA4, ITGAV

Down-regulated or lower (64):
ACTB, CALCRL, FRAT2, ANXA5, ODR4, CLEC1B, C1orf116, CACYBP, CD86, FKBP4, ARHGEF40, CNPPD1, COPS8, EIF4ENIF1, GRK3, P4HA2, STAT5B, HSPH1, MYL9, PAPPA2, TERF2IP, ASGR1, ZNF586, RECK, GPLD1,
ALDOA, ASB1, EGFR, CDKL5, ELMO1, OXCT1, RAI14, NTRK2, CNOT4, HNRNPH2, CD8A, GNA12, LMX1B, ATRX, HROB, H2AC8, GFI1B, CMA1, FMO5, FBXW4P1, MELK, ITIH4, TRIB3, CCND3, PSME2,
COL5A1, FUBP1, TUBB6, BRAP, NR4A3, GM2A, EED, PRUNE1, RPN1, KRT10, BIN3-IT1, GPR25, CEACAM3, CDT1
